Ralimetinib dimesylate_A-172
Homo sapiens, Harmonizome dataset Tahoe Therapeutics Tahoe 100M Perturbation Atlas

Ralimetinib dimesylate perturbation in A-172 cell line (Tahoe Therapeutics)

Set type: drug perturbation
Association: gene-drug perturbation associations by differential expression of gene following drug perturbation
Measurement: gene expression by RNA-seq

Increased expression (100):
KCNMA1, TRIO, NAV2, ABCA1, AUTS2, AKT3, ATP13A3, FBN1, SPTBN1, PRELID2, FBXL7, GBE1, DST, STAT1, HIVEP2, DTNA, GPC6, HDAC9, BNIP3L, SOD2, FNDC3B, SBF2, ABI1, MXI1, OGA,
YWHAQ, GLS2, SOX9, CYLD, SQSTM1, HSP90AA1, NFE2L1, MDM2, DENND5A, TRPM7, ZEB1, PSD3, TNFRSF10B, FMNL2, YEATS2, SDK1, SLC41A2, SLCO1B3, EGLN1, FNIP1, TNKS, HNRNPU, ARHGAP21, PICALM, DPYSL3,
FLNA, AFDN, SSBP2, SLC5A3, KDM3A, KIAA1217, FBXL2, ANK2, BHLHE40, CERT1, SLC25A37, RICTOR, CAMK1D, ZBTB20, ANKRD10, ATXN1, GNGT1, ZNF292, ANKIB1, ZMIZ1, WDFY1, APP, GULP1, MATR3, ZEB2,
NEDD4L, KIF13A, MLLT10, AMPD3, YWHAG, NAP1L1, ANKRD36, NEK7, SUCO, MIMS1, RUNX1, MMP12, TDRD7, CDC73, UBQLN1, AVL9, LRRC49, HELZ, APBB2, SON, AGPAT5, ARHGEF10, NCKAP1, XRN1, MYCBP2

Decreased expression (100):
GAPDH IGFBP3 VIM TMSB10 SPARC MT2A S100A10 PLAT HLA-B AKAP12 MARCKS NDRG1 SERPINE1 NAV1 TIMP2 LOC112694756 B2M S100A6 MT1X MAP1B CD44 HSPA5 ADAMTS6 IFITM1 TPM4
CSTB HSP90B1 CD99 SLC38A1 ANXA2 UBC ACTG1 HLA-C P4HB IFITM3 PODXL EIF1 PRSS23 LMNA TAGLN2 FN1 RPL28 FTL WWTR1 S100A11 CDH13 GLIS3 FSTL1 POTEF PTPN14
RTN4 AHNAK LOX TM4SF1 CANX RPLP1 RABGEF1 RSAD2 ARPC2 STC1 PPDPF LGALS1 BSG DIRAS3 RPS6 RPL35A IFIT3 EXT1 RPS11 ITGA3 CTSB IFIT2 GNAS HSPB1 EFNA5
HLA-A PPIB LRRFIP1 CALM1 PKM COL5A1 RPLP2 RPL32 H3-3B RPS15 RRBP1 ACTN4 RPS6KA2 FBXO11 PABPC1 POLR2A PFN1 RPS23 CD81 TUBB4B PTMA DGKG SUCNR1 ARF1 S100A9
